Organism: Homo sapiens
Source: Harmonizome dataset LINCS L1000 CMAP Signatures of Differentially Expressed Genes for Small Molecules
Set type: small molecule perturbation
Association: gene-small molecule associations by differential expression of gene following small molecule perturbation
Measurement: gene expression by L1000 assay

Increased expression (37):
- 1060P11.3
- ATF5 (activating transcription factor 5)
- CAPZA2 (capping actin protein of muscle Z-line subunit alpha 2)
- CHI3L1 (chitinase 3 like 1)
- CITED2 (Cbp/p300 interacting transactivator with ED-rich tail 2)
- CKS2 (CDC28 protein kinase regulatory subunit 2)
- CPVL (carboxypeptidase vitellogenic like)
- CRISPLD2 (cysteine rich secretory protein LCCL domain containing 2)
- CXCL8 (C-X-C motif chemokine ligand 8)
- CYP1B1 (cytochrome P450 family 1 subfamily B member 1)
- DHRS2 (dehydrogenase/reductase 2)
- DLC1 (DLC1 Rho GTPase activating protein)
- ELOVL2 (ELOVL fatty acid elongase 2)
- GDF15 (growth differentiation factor 15)
- GPX7 (glutathione peroxidase 7)
- HOXC6 (homeobox C6)
- ID1 (inhibitor of DNA binding 1)
- IFITM2 (interferon induced transmembrane protein 2)
- JMJD6 (jumonji domain containing 6, arginine demethylase and lysine hydroxylase)
- LAT2 (linker for activation of T cells family member 2)
- LMO2 (LIM domain only 2)
- PLAAT3 (phospholipase A and acyltransferase 3)
- PLK2 (polo like kinase 2)
- PPBP (pro-platelet basic protein)
- PTMA (prothymosin alpha)
- RDH11 (retinol dehydrogenase 11)
- RHOBTB3 (Rho related BTB domain containing 3)
- RPA3 (replication protein A3)
- SEL1L3 (SEL1L family member 3)
- SLC19A2 (solute carrier family 19 member 2)
- SLC6A14 (solute carrier family 6 member 14)
- TACC3 (transforming acidic coiled-coil containing protein 3)
- TCIM (transcriptional and immune response regulator)
- TESC (tescalcin)
- TOB1 (transducer of ERBB2, 1)
- TSC22D2 (TSC22 domain family member 2)
- ZBTB18 (zinc finger and BTB domain containing 18)

Decreased expression (55):
- A2M (alpha-2-macroglobulin)
- ADH1B (alcohol dehydrogenase 1B (class I), beta polypeptide)
- AKR1B10 (aldo-keto reductase family 1 member B10)
- CAV1 (caveolin 1)
- CIAO3 (cytosolic iron-sulfur assembly component 3)
- CLCA1 (chloride channel accessory 1)
- COG7 (component of oligomeric golgi complex 7)
- COL7A1 (collagen type VII alpha 1 chain)
- COL9A2 (collagen type IX alpha 2 chain)
- CORO1A (coronin 1A)
- CSTA (cystatin A)
- CXCL10 (C-X-C motif chemokine ligand 10)
- DENND1B (DENN domain containing 1B)
- DSP (desmoplakin)
- DST (dystonin)
- FABP4 (fatty acid binding protein 4)
- FCGBP (Fc gamma binding protein)
- FN1 (fibronectin 1)
- GJA1 (gap junction protein alpha 1)
- GRB7 (growth factor receptor bound protein 7)
- GSDMB (gasdermin B)
- HEY1 (hes related family bHLH transcription factor with YRPW motif 1)
- HLA-DQA1 (major histocompatibility complex, class II, DQ alpha 1)
- HPGD (15-hydroxyprostaglandin dehydrogenase)
- IFNAR1 (interferon alpha and beta receptor subunit 1)
- IGKC (immunoglobulin kappa constant)
- INA (internexin neuronal intermediate filament protein alpha)
- IRF6 (interferon regulatory factor 6)
- JAG1 (jagged canonical Notch ligand 1)
- KRT14 (keratin 14)
- KRT5 (keratin 5)
- KRT6B (keratin 6B)
- LMOD1 (leiomodin 1)
- MLPH (melanophilin)
- MSMB (microseminoprotein beta)
- MTSS1 (MTSS I-BAR domain containing 1)
- NDRG1 (N-myc downstream regulated 1)
- NVL (nuclear VCP like)
- OLFM4 (olfactomedin 4)
- PAPSS2 (3'-phosphoadenosine 5'-phosphosulfate synthase 2)
- PLPP3 (phospholipid phosphatase 3)
- PTHLH (parathyroid hormone like hormone)
- PTP4A3 (protein tyrosine phosphatase 4A3)
- RFNG (RFNG O-fucosylpeptide 3-beta-N-acetylglucosaminyltransferase)
- RNASE4 (ribonuclease A family member 4)
- RTN1 (reticulon 1)
- SCN3A (sodium voltage-gated channel alpha subunit 3)
- SHB (SH2 domain containing adaptor protein B)
- SLC2A5 (solute carrier family 2 member 5)
- SPARCL1 (SPARC like 1)
- TSPAN7 (tetraspanin 7)
- VEGFA (vascular endothelial growth factor A)
- VPS28 (VPS28 subunit of ESCRT-I)
- WFDC1 (WAP four-disulfide core domain 1)
- ZNF395 (zinc finger protein 395)

Set: BRD-K73319509_-666_RMUGS_6.0_h_40.0_um
